CPC006 WSUDLCL2 6H-geldanamycin-10.0
Homo sapiens, Enrichr library LINCS L1000 Chem Pert

Set type: genes differentially expressed after treatment with a drug or compound
Resource: https://clue.io/

Up-regulated or higher (105):
ABCC2, ABHD6, AHSA1, AKR1A1, ANKRD12, ARAP2, ARG2, ATP2B2, BAG3, BLK, BNC2, BTD, C6orf62, CALY, CASKIN2, CCL19, CCND2, CD6, CD81, CFLAR, CGREF1, CLN3, CNTLN, COMMD4, CORO1A,
CRB1, CYP51A1, DDX5, DENR, DSP, DUT, EFNB2, ELK4, EP300, EPS8L1, ERC2, FAM168A, G6PC2, GAPDH, GNG5, GORASP2, GRIK1, HEG1, HNF4A, IFNA2, JMJD7, KLHL26, LAMB4, LARP1, LINC00115,
LOC100505960, LZTS1, MAP3K12, MYO1F, NQO2, NUDT7, OXA1L, PKLR, PLSCR2, PLSCR4, PLVAP, PLXDC1, PLXNA1, PLXNB1, PMVK, PODNL1, PODXL, POLG2, POLR2J, POP5, PPP1R14B, PRL, PRX, PTK2B, RAB5A,
RAP2A, REEP4, RFPL2, RFX1, RIMS2, RNASEH2A, RPA1, SERPINB13, SLC22A1, SLC22A5, SLC30A10, SLC35E2A, SLC38A6, SLC38A7, SOD2, SOX11, SPINK2, SPN, SPPL2B, SQLE, SRC, SRGN, SRPK3, SSTR3, TIMELESS,
TMEM258, TRIM13, ZNF468, ZNF586, ZZEF1

Down-regulated or lower (80):
ABCG1 ACYP2 AFF2 ALDH3A2 AMDHD2 ANP32E APAF1 ARHGAP32 ARHGAP33 ARL6IP4 ASMTL-AS1 ATN1 ATP5PO ATXN1 BHMT2 BMP3 BMP7 CA4 CCDC22 CCDC91 CCL11 CDC14A CDC40 CDH22 CENPS
CEP164 CEP72 CHMP6 CLDN7 CLEC7A CNOT3 CNOT8 CPNE6 EFCAB11 EIF5A EPAS1 EXTL3 FSTL3 GPD2 GRN HBB HDAC6 HELLS HELZ HEMK1 HNRNPA3 HUS1 ID4 IFT81 IGF1R
IKBKB INSL3 ITPR1 JUN KIF5C KRIT1 LDLRAP1 MFNG MTCL1 NOS2 NPR2 NR2E3 NR3C2 NRF1 NRP1 PPFIBP2 PRAF2 PRPF18 PTPN22 PVALB PVR RADX SMNDC1 SPEN TAF4
TBC1D1 TMEM109 TOX4 TRMT13 URI1
